Gene set: BRD-K42679050_Y-27152_HCC515_24.0_h_10.0_um
Species: Homo sapiens
Database: Harmonizome dataset LINCS L1000 CMAP Signatures of Differentially Expressed Genes for Small Molecules
Set type: small molecule perturbation
Association: gene-small molecule associations by differential expression of gene following small molecule perturbation
Measurement: gene expression by L1000 assay

Increased expression (98):
- 1060P11.3
- ADAMDEC1 (ADAM like decysin 1)
- ANPEP (alanyl aminopeptidase, membrane)
- ARG2 (arginase 2)
- ARID5B (AT-rich interaction domain 5B)
- ATF3 (activating transcription factor 3)
- AZGP1 (alpha-2-glycoprotein 1, zinc-binding)
- CASP10 (caspase 10)
- CD40 (CD40 molecule)
- CDC50B (cell division cycle 50 P4-ATPase accessory subunit B)
- CDH1 (cadherin 1)
- CLCA4 (chloride channel accessory 4)
- CLDN7 (claudin 7)
- CLDN8 (claudin 8)
- COG7 (component of oligomeric golgi complex 7)
- CSTA (cystatin A)
- CTNND1 (catenin delta 1)
- CTSH (cathepsin H)
- CYP4B1 (cytochrome P450 family 4 subfamily B member 1)
- DHRS3 (dehydrogenase/reductase 3)
- EHF (ETS homologous factor)
- EPCAM (epithelial cell adhesion molecule)
- FBXL12 (F-box and leucine rich repeat protein 12)
- FCGBP (Fc gamma binding protein)
- FGFR2 (fibroblast growth factor receptor 2)
- FRZB (frizzled related protein)
- FTH1 (ferritin heavy chain 1)
- FZD1 (frizzled class receptor 1)
- GABRP (gamma-aminobutyric acid type A receptor subunit pi)
- GLUL (glutamate-ammonia ligase)
- GREM1 (gremlin 1, DAN family BMP antagonist)
- GRIA2 (glutamate ionotropic receptor AMPA type subunit 2)
- GSDMB (gasdermin B)
- H1-2 (H1.2 linker histone, cluster member)
- H2AZ2 (H2A.Z variant histone 2)
- H2BC21 (H2B clustered histone 21)
- H3C10 (H3 clustered histone 10)
- HK2 (hexokinase 2)
- HLA-DPA1 (major histocompatibility complex, class II, DP alpha 1)
- HLA-DRA (major histocompatibility complex, class II, DR alpha)
- HSD11B2 (hydroxysteroid 11-beta dehydrogenase 2)
- HSP90AB1 (heat shock protein 90 alpha family class B member 1)
- HSPA4 (heat shock protein family A (Hsp70) member 4)
- HSPA9 (heat shock protein family A (Hsp70) member 9)
- ID1 (inhibitor of DNA binding 1)
- IGL (immunoglobulin lambda locus)
- IGLL3P (immunoglobulin lambda like polypeptide 3, pseudogene)
- IVNS1ABP (influenza virus NS1A binding protein)
- JCHAIN (joining chain of multimeric IgA and IgM)
- JOSD1 (Josephin domain containing 1)
- KIFBP (kinesin family binding protein)
- KLF9 (KLF transcription factor 9)
- KRT19 (keratin 19)
- LTF (lactotransferrin)
- MAFF (MAF bZIP transcription factor F)
- MBOAT7 (membrane bound acylglycerophosphatidylinositol O-acyltransferase MBOAT7)
- MME (membrane metalloendopeptidase)
- MMP12 (matrix metallopeptidase 12)
- MSMB (microseminoprotein beta)
- MUC4 (mucin 4, cell surface associated)
- NVL (nuclear VCP like)
- OLFM4 (olfactomedin 4)
- ORC1 (origin recognition complex subunit 1)
- OSBPL10 (oxysterol binding protein like 10)
- PCK1 (phosphoenolpyruvate carboxykinase 1)
- PCK2 (phosphoenolpyruvate carboxykinase 2, mitochondrial)
- PIK3CA (phosphatidylinositol-4,5-bisphosphate 3-kinase catalytic subunit alpha)
- PLA2G4A (phospholipase A2 group IVA)
- PLPP3 (phospholipid phosphatase 3)
- PRR15L (proline rich 15 like)
- PRSS8 (serine protease 8)
- PRUNE2 (prune homolog 2 with BCH domain)
- PTPRK (protein tyrosine phosphatase receptor type K)
- RAB21 (RAB21, member RAS oncogene family)
- RAB25 (RAB25, member RAS oncogene family)
- RAI14 (retinoic acid induced 14)
- RGCC (regulator of cell cycle)
- RTN1 (reticulon 1)
- SCN3A (sodium voltage-gated channel alpha subunit 3)
- SCUBE2 (signal peptide, CUB domain and EGF like domain containing 2)
- SELENBP1 (selenium binding protein 1)
- SERPINA1 (serpin family A member 1)
- SLC2A5 (solute carrier family 2 member 5)
- SLC6A8 (solute carrier family 6 member 8)
- SNN (stannin)
- STS (steroid sulfatase)
- SUPV3L1 (Suv3 like RNA helicase)
- TBXA2R (thromboxane A2 receptor)
- TCTA (T cell leukemia translocation altered)
- TESK1 (testis associated actin remodelling kinase 1)
- TMC5 (transmembrane channel like 5)
- TMEM158 (transmembrane protein 158)
- TMEM176B (transmembrane protein 176B)
- TRAP1 (TNF receptor associated protein 1)
- TRD (T cell receptor delta locus)
- TRDV3 (T cell receptor delta variable 3)
- VEGFA (vascular endothelial growth factor A)
- WFDC2 (WAP four-disulfide core domain 2)

Decreased expression (46):
- MAGED1 (MAGE family member D1)
- LAPTM4B (lysosomal protein transmembrane 4 beta)
- TGFBR2 (transforming growth factor beta receptor 2)
- BMI1 (BMI1 proto-oncogene, polycomb ring finger)
- FAM30A (family with sequence similarity 30 member A)
- MYO6 (myosin VI)
- CLEC2B (C-type lectin domain family 2 member B)
- ELK3 (ETS transcription factor ELK3)
- STEAP1 (STEAP family member 1)
- SPRR2B (small proline rich protein 2B)
- TXNDC9 (thioredoxin domain containing 9)
- FABP5 (fatty acid binding protein 5)
- GOLGA8B (golgin A8 family member B)
- TM4SF1 (transmembrane 4 L six family member 1)
- ARL6IP5 (ARF like GTPase 6 interacting protein 5)
- TESC (tescalcin)
- ABCC4 (ATP binding cassette subfamily C member 4 (PEL blood group))
- C1S (complement C1s)
- VCAN (versican)
- THBS4 (thrombospondin 4)
- RDH11 (retinol dehydrogenase 11)
- ANXA5 (annexin A5)
- ALDH1A1 (aldehyde dehydrogenase 1 family member A1)
- SERPINE2 (serpin family E member 2)
- TUBB2B (tubulin beta 2B class IIb)
- CCL18 (C-C motif chemokine ligand 18)
- JADE1 (jade family PHD finger 1)
- GOLGA8A (golgin A8 family member A)
- POLG2 (DNA polymerase gamma 2, accessory subunit)
- HOXC6 (homeobox C6)
- SELPLG (selectin P ligand)
- GNAI1 (G protein subunit alpha i1)
- PCDH9 (protocadherin 9)
- RPS11 (ribosomal protein S11)
- CPVL (carboxypeptidase vitellogenic like)
- EMP3 (epithelial membrane protein 3 (MAM blood group))
- GSTA4 (glutathione S-transferase alpha 4)
- TCF4 (transcription factor 4)
- AKR1B10 (aldo-keto reductase family 1 member B10)
- LAMC2 (laminin subunit gamma 2)
- CD59 (CD59 molecule (CD59 blood group))
- RGS2 (regulator of G protein signaling 2)
- PRKCZ (protein kinase C zeta)
- GOLT1B (golgi transport 1B)
- UCHL1 (ubiquitin C-terminal hydrolase L1)
- CDH2 (cadherin 2)
